# A549 MARAVIROC 1ΜM 24H

Organism: Homo sapiens
Source: Enrichr library Sciplex Drug Perturbation Signatures 2025
Set type: genes differentially expressed after treatment with a drug or compound
Resource: https://jaspar.elixir.no/

Up-regulated or higher (499):
PROCR, ANLN, MTOR, BUB1, RABGAP1L, EPB41L1, RFX3, FAM193B, ALDH3A1, CYP24A1, FBXW7, BTBD3, NCAPD2, RAB10, MTBP, RDX, CAMK1D, ANKS1B, TPD52, FBXO34, MDH2, CLTC, TBC1D5, SFTPA2, KNTC1,
DLGAP3, TLE1, LRPPRC, B4GALT5, MEIS2, SPIDR, TUBB, RAB35, KATNBL1, SAE1, PSD3, PDE7B, MYO10, MYO5C, HSDL2, AHCY, CTPS1, CNOT1, ASXL2, GSPT1, SRRM1, IGF1R, ARHGAP24, EPC2, WDFY1,
AREG, RSRC1, ARHGAP21, PDLIM1, XRCC2, GLO1, GTSE1, EEF2K, HSPG2, SIK3, DNAJC13, ANP32B, GPBP1, CCDC142, ACTR1A, INTS2, ABL1, PFKFB3, CEP55, PLAAT3, AHNAK2, DCLK2, HNRNPD, SELENOI, EIF3K,
EIF5AL1, CTNNB1, HDAC8, PTPRM, FBXL5, DIAPH1, XIAP, PBX3, BBX, BCCIP, KIF15, KIF4A, SORT1, EP400, DTNBP1, LTA4H, DNM1L, TRIP11, TMEM184B, MIDN, TCP1, DIP2A, GAPDH, PDSS2, ZMYND8,
RIPK2, XPR1, BUD23, NRCAM, CNOT10, MAP3K9, CENPP, SET, TPST1, CRY1, KCTD1, PANK2, UBE2I, SEMA3A, TPM3, WDR36, LPIN1, MRTFA, GALNT14, RPL19, FER, THADA, MAP3K20, HEATR1, POLK,
CCNB1, LMBRD1, KNL1, ANXA4, MAPK1, RAD51B, TTC7B, GPC6, COG5, ATRX, TEX10, CDK6, CYP4F11, PUM3, EIF3H, UBAC2, ATAD5, VTI1A, RAD18, CEP152, ULK4, KIF14, PHC3, TACC3, EREG,
VAV2, NUP155, P4HB, PPP1R13B, TNKS, IMMP2L, PRKCE, ANKH, PARN, KIF18B, LIMCH1, CWF19L1, MRPS35, TSPAN3, METTL15, IFNAR2, ECT2, CUEDC1, ATAD2B, KIF21A, BTRC, ZNF41, SIVA1, RPLP1, NAP1L1,
TMCC1, PRKDC, HSPA9, GNB1, EXOC6B, NFIB, PIGM, GJD3, ACACA, CRIM1, CCND3, CCDC150, ANXA1, DCAF10, NCAPG2, WWC1, TBCK, IGF2BP1, SYNJ2, PRC1, ATE1, UBL4A, PFN1, SRRM2, COBL,
HHAT, DPEP2, MIDEAS, UBE2G1, WNT7B, VPS45, LDHA, PHACTR4, ERBB2, PPP2R1A, KIF13A, DOCK7, USP15, PRIM2, IFFO2, PITX1, CRK, FLNA, MICU1, SCARA5, UBE3D, CREM, TK1, UBR5, HMGA2,
CLIP1, PIBF1, NT5C3A, PTK2, SRBD1, EXT2, ATP5MJ, PDE4B, CEP128, CCDC14, LMBR1, CSE1L, DPYSL2, ATP6V0A1, MAP7, CD99L2, TYW1, PI4KA, SEC13, SMG5, IRF2BP2, DYNC1LI2, ABCC2, SUGP2, PRKCA,
PKM, ARHGAP11B, FAM13B, NEBL, PCMTD1, RARB, ARPC3, TOP2A, UBAP2L, S100A6, SNRNP25, CUX1, ACAP2, ELF2, SMC4, NOP56, DDX18, CACNA2D1, PPP2R2C, GPR107, NDUFAF6, ZNF566, COX8A, AKR1C1, CENPF,
PDE8A, BRCA1, ROCK2, DLG1, MIS18BP1, PLEKHA6, SYNE2, NFATC3, SULT2B1, AIG1, OGDH, APRT, KAT6A, CSGALNACT1, KMT2C, DHRS7B, XRCC6, MANBA, POLA2, ITGB1, GPHN, CDC73, ZNF609, MRPL12, ACOD1,
EIF2AK3, ATP6V1E1, PRAG1, WASF2, AGO2, RPTOR, RANBP17, ATP2B4, PMEPA1, ILF3, CHD9, CALD1, PSMD4, MSH2, NLN, EXOSC2, SIL1, FANCC, MYO5A, NOP58, TPR, CDR2L, TNS3, ZRANB3, NDUFB9,
PRKD1, PM20D1, PIR, MYO1B, SMPD4, HACD2, ZFP30, ZC3H4, POU2F1, RNASE12, CRACD, TAGLN2, NUAK1, TCF12, KRT18, TMEM120B, MTDH, MLLT3, POLR2L, DENND6B, ERC1, RAD54B, TMPO, ZNRF3, ADPGK,
INCENP, LRRC23, HSP90AA1, RNF24, ACTG1, RPL23A, CAVIN1, BTBD7, PRDX5, USP4, ZEB1, SKA2, ARHGAP35, BMS1, RNF168, FZR1, ATG7, SUZ12, PDE4D, RUSC2, DEPDC1B, CCNF, TKT, SLC7A5, BRAF,
SANBR, NUCKS1, NKTR, MED24, TRIM28, CKAP4, RPL18, MYO1E, ASPM, FLNB, DDAH1, KRT8, DHX33, LIN52, MCM7, PDE10A, TBC1D22A, VPS13D, WWOX, TPX2, CBX1, ANKUB1, DOCK10, SLC23A1, MED13,
VPS72, PITPNA, TUSC3, TRAPPC9, AGAP1, PITPNM2, ELOVL5, SHTN1, TMOD3, DBF4B, NPAS2, P2RY6, BCL2L1, AK1, KIF18A, POLR1A, FKBP4, ARL17B, SLIT3, MPG, XRN2, ARB2A, ATAD2, GLG1, PCGF5,
ASPH, MED13L, FBXL2, WDR4, MGST1, TOB1, SUMO2, IGSF11, AKR1B10, KIF2A, ACACB, IGF2R, ASCC3, GALNT10, MASTL, KANSL1, SGO1, POLE, AFTPH, RAD52, COPS3, FMNL2, BICD1, ITSN1, TFE3,
EEIG1, CHCHD3, KLHL29, RBL1, KATNIP, ABTB3, PPP1R12A, WDR33, NUDC, RPL15, RPN1, HAUS6, PIGU, FANCI, DCAKD, CENPC, ZFR, TTLL10, SLC22A23, INPP5F, CEP192, MINK1, IBTK, CENPI, UBASH3B,
CUL3, ZSWIM6, RC3H1, PSMD14, PAPSS2, ASAP1, SH3RF1, PPIG, KIF1B, HP1BP3, CMIP, NQO1, EFTUD2, PDS5A, PHIP, EXTL3, PACSIN2, CENPE, MTA3, YAF2, NPEPPS, HUNK, GTF2I, TBCD

Down-regulated or lower (498):
KMT2E, FUT8, ELF3, ZC3H14, AKAP12, PEDS1, EPAS1, CNNM2, SLC38A2, ABCC1, UGDH, VAV3, YIPF4, SCN9A, ARHGEF28, FAF1, WDFY2, RPS6, STT3B, PPP1R9A, RNF19A, HFE, ZSCAN5A, RIOK3, CSTPP1,
EIF2A, CLASP1, MEGF9, ZFHX3, SINHCAF, UACA, ZNF33A, TDG, ST6GAL2, PIKFYVE, STAU2, PRKAR2A, PTPN12, LRP10, OPHN1, MYEOV, NSD2, ARIH1, TNFRSF1A, DNAJC1, RNF43, GPR39, PTPN11, PRKCSH, FGB,
PICALM, RNF145, CEACAM6, NFIA, CP, MDM2, PLCXD3, NUBPL, GNAS, RUFY1, ADGRG6, ABHD3, RC3H2, XPO1, ARHGAP5, NACC2, ITGA2, PPARA, ANP32A, CALU, SERPINB1, ANTXR1, BCAS3, EEF2, ST7L,
NOSTRIN, SKIC3, TPM1, APTX, RAB3GAP1, HECW2, GOLGA4, DCAF7, RPL13A, SSR2, NRDC, EIF2S3, MARF1, SRSF10, STK39, ATP6V0D1, SHANK2, PLS1, AUTS2, TOGARAM1, SNX29, SMC1A, RAB6A, RFX7, CLIP2,
SH3D19, COPA, FNBP4, ATP8B1, DCAF6, PDZD8, LGALS1, DPY19L1, PDLIM5, CDK8, ARHGAP26, IGBP1, TSPAN14, H2AZ2, HCFC1, ABCC3, MLPH, KYAT1, LGR4, PROC, EPS8, MUC5AC, SLC19A2, RPL7A, TGFB2,
SQSTM1, VAC14, IQGAP1, ESYT2, RBM47, PHF21A, GSR, LPP, CEP170, NOVA1, TPM2, HIP1, MTFMT, PIK3C2B, JAK1, GALNT15, SEPTIN6, EGFR, EFNA5, DUSP16, SLC15A4, ARID4B, CEP290, PTPRF, ECPAS,
RBFOX3, MTREX, PARP4, NRAS, DCTN4, RPS14, CTSD, EHBP1, ERRFI1, PLA2G4A, NBEA, TM9SF3, DERA, LRRK2, ETF1, CLU, GOLPH3L, FOXP1, GRAMD1A, SPINT2, RERE, DUSP4, GPCPD1, CCDC91, SECISBP2L,
CYB5B, ARHGAP1, CNTN1, TPM4, CYRIB, GATAD1, FGFR1, RPS8, UTP18, TRIO, ZNF407, APBB2, NIPBL, XRCC5, DSCAM, RALGAPA1, NCEH1, PDE7A, EGLN1, TM9SF4, BABAM2, VMP1, RPLP0, MPHOSPH9, TNFSF15,
TCERG1, SERPINE1, CELF1, SPECC1, CAMK2D, EWSR1, DHRS3, ANKRD52, ATP1A4, SRSF11, POLR2B, TSG101, CCSER2, THSD7A, ABCB7, FBXO21, CCNT1, RAB1A, PPP2R2A, GMDS, BICDL1, SYNGR2, RHOT1, MFGE8, TRNP1,
GRB2, TNRC6A, ARHGAP10, USP9X, SLC35E1, PHLPP2, RARRES1, ARFGEF2, RNF213, PSME3IP1, VIM, SLC35F5, DSG2, MROH1, CD44, ATP2B1, ROBO1, LTAP1, FSTL4, CCDC57, FBXL20, PDIA4, PKP4, CEP350, LTBP1,
ATXN1, ASH1L, HECTD1, FTH1, CDK13, THOC2, SYT1, PDXK, SQLE, BMPR1B, RNF149, SMIM14, RAP1B, ELMO1, PNPT1, COG4, NUP160, ANKRD17, CACNA1D, GNAI1, ZNF207, ZDHHC20, PPP4R1, SEZ6L2, SENP6,
AGO3, IQGAP2, ARHGAP42, EAPP, APP, RPL6, KLF13, KYNU, TFPI, TMEM164, PGM2L1, TTLL6, ARHGAP12, FN1, MAP3K14, DIDO1, KIAA1958, ROCK1, SLC1A5, JUP, NF1, SLTM, HEATR5B, DHX32, PLA2R1,
LIN9, PTGR1, RPS16, P3H4, KDM5B, ERC2, PLOD2, MYADM, RPL27A, IMMT, SH3KBP1, ABL2, SNAP25, TTC19, TAF12, IGFBP4, ADAM17, MEGF8, MINDY2, SCAF11, TJP1, COL4A5, STX16, USP32, TMC5,
SRPK1, DNAAF9, TMEM131, RBM6, CNKSR3, PERP, MIA3, SETBP1, SLC41A2, CLYBL, KMT5B, SMG6, CDK19, CARNMT1, PLEKHA5, GDI2, KRT81, DCAF1, UBE4B, ZMYM2, FBXW8, EMSY, BBS4, TNFRSF10B, MVP,
LONP2, CYSTM1, ANKRD27, FASN, ABCC4, MBTD1, GPX2, CAPN7, ERMP1, PRTG, USP34, MLLT10, YWHAZ, S100A4, BICC1, GPRC5A, LPGAT1, HIF1A, GNE, MPZL1, SARS2, ITPRIPL2, COX5A, ELL2, PIK3CB,
LATS1, BDP1, CDC37, AMIGO2, SEC31A, RHPN2, SLC17A5, EPHX1, LDLR, NRG1, AHCYL2, RPS2, AKR1C3, CREB3L2, CEMIP2, RPS6KA3, GRAMD1B, ARL15, R3HDM2, SERPINA2, STAT3, FRMD5, SERINC5, TRAF3, USP48,
PTPRJ, URI1, PRKCI, TOP1, DPM1, HNRNPC, SBNO1, SHLD1, SRFBP1, TCP11L1, GOSR1, ABHD2, MUC5B, ATP1B1, CHST11, KANK1, SLC22A3, AGFG1, LRRFIP1, NEDD4, SLC39A10, NCOR2, WDR26, NAA25, LDLRAD3,
CDK7, KIF16B, TRA2A, CDC42BPA, ANKRD44, TGFBR3, FNDC3B, PPP1R12B, FRMD3, CLPTM1, FAM107B, ANKRD23, VPS53, CDC27, RIN3, USP36, DNAJC10, PLEKHH2, CA12, MZT2A, GBE1, INTS8, MAVS, HOMER2, ANK3,
NIBAN2, NSD3, RPAP2, AKAP9, EML4, PLCB1, DAG1, KCNJ14, SLC3A2, ELK4, PCNX2, TOR1AIP2, RPL35, CLINT1, ZNF638, MEF2A, WDR59, KIF3B, FHIT, LAPTM4A, TGFBR2, RPS11, ATRN, DENND4A, REPS1,
METTL16, ANAPC5, YWHAQ, PPARG, TACC1, TM4SF1, MKLN1, RREB1, GRIN2B, LPCAT2, CARS1, NMT1, LRBA, CWC27, BAIAP2L1, SLC25A3, CADM2, RBM39, EIF4G2, CNTNAP3B, LARP1, TNPO1, ARID1B
